BRD-A81541225_-666_HA1E_6.0_h_10.0_um
Homo sapiens, Harmonizome dataset LINCS L1000 CMAP Signatures of Differentially Expressed Genes for Small Molecules

Set type: small molecule perturbation
Association: gene-small molecule associations by differential expression of gene following small molecule perturbation
Measurement: gene expression by L1000 assay

Increased expression (32):
1060P11.3, ABLIM1, AKR1C3, ALCAM, AMDHD2, CBS, CD3D, DDIT4, EZR, GDF15, HERPUD1, HMOX1, ITM2A, MT1E, MT1G, MT1H, MT1M, MTHFD2, MYC, PAN2, PCK2, PMAIP1, PTGER4, RBP1, RPS4Y1,
RRP8, S100A2, SCD, SLC4A4, SLC7A11, TNFAIP8, TRBC1

Decreased expression (7):
ANKRD10 FCGR3B PEG10 PLXNC1 S100A9 TDO2 VNN1
